Set: CRCGN017_MCF10A.WT.HP_24H:C22
Species: Homo sapiens
Database: Harmonizome dataset Carcinogenome Chemical Perturbation Carcinogenicity Signatures
Description: vorinostat 10.0 um perturbation at 24 h in MCF10A.WT.HP (Carcinogenome)
Set type: small molecule perturbation
Association: gene-small molecule perturbation associations by differential expression of gene following small molecule perturbation
Measurement: gene expression by L1000 assay

Increased expression (1000):
ZW10, PRAF2, ST3GAL5, CEMIP2, WFS1, HMOX1, RAP1GAP, ALDOC, NUCB2, SPAG4, RAB3A, GNAI2, NME7, IGFBP3, AAMDC, PLA2G15, PRSS23, TBPL1, FOXO4, S100A4, INSIG1, ANO10, RBKS, POLD4, PTPN1,
SYNGR3, NOSIP, STIMATE, PIK3R3, DYRK3, OCEL1, SSBP2, FGFR4, TMEM50A, MOSPD3, TUBB4A, ATG2A, UBE2L6, STUB1, GAA, SARAF, KIF3B, TTLL1, FYN, TRAK2, GDI1, VPS8, STX1A, ID2, MTCH1,
CDKN1C, ABCA7, MCOLN1, CDK5, DNAJB2, SRP14, SLC25A44, MAPK3, LOC102723713, TIMP2, GABARAPL2, TUBB2B, YPEL5, KLHL26, CDPF1, ATP1B1, RING1, TXNRD1, DNM1, BMPR2, RNF103, RAB4B, HDAC5, SFXN3, KIF3C,
AKTIP, DNAH3, GOLGB1, VAT1, STAT1, CASP9, WDR5B, HECTD3, FXYD7, CSRNP2, GLRX, IGF2R, CLBA1, CLEC16A, CETN2, ROGDI, ABHD6, BBOF1, UBE4A, WDTC1, DYNLT3, SKIC2, PDE6D, GSTA3, SIK2,
GMCL1, ADGRE5, PGPEP1, ABCG1, HABP4, ACAD10, IFT52, COX7A2L, CSF1R, NIT1, CDK5RAP3, FAM117A, MAMLD1, CIB2, NME5, VPS39, FIG4, SH3BP5, ENAH, RSU1, TBC1D19, TRIM62, NDRG3, KCTD13, SIPA1,
EFHC1, DNAL4, WDR19, TLR4, TKTL1, YIPF5, TCTN1, ZC2HC1A, CDR2L, FBXO2, IFT81, SERTAD3, SLC25A14, MYL9, SLC67A1, PRCP, DZANK1, SLC12A7, SPATA6, PPP2R5B, VIPAS39, DNAJB1, STX5, SH3PXD2A, CLTCL1,
CHMP1B, BBS9, CMTR1, RRAGA, TRIM23, IDUA, ABCF3, WIPI1, VPS11, BNIP3L, EID1, RGL2, KIF5C, AGBL5, MICU1, MARCHF2, YJU2B, SPSB3, HINFP, DENND5B, DUSP10, ZBTB22, ARL17B, STX12, GSTA1,
APH1B, TCFL5, RAD17, DNAAF11, OSBPL9, BMAL1, FKBP14, YIPF1, AFF4, RTL8C, MYH9, MAN2B1, LIN37, METRN, PTGS2, MAN2B2, RAB6B, ACLY, MRNIP, BBS1, PZP, FOSL2, BTNL8, GNAI1, GRB10,
HDAC3, GOLGA7, ERI3, NQO2, MFAP2, ATP6V1E1, NEDD9, SEPHS2, SNAP29, PHKG2, PIK3C3, SDC3, PIEZO2, MMAB, TM7SF2, ATP1B2, TRIM37, CEP131, DOCK1, WHR1, NIPSNAP1, ASAP3, LDHC, ASMTL, MMP24OS,
FAM168A, SPANXA1, GET1, SPA17, HMGCL, APBB3, CCS, PTTG1IP, VAMP7, USB1, WDR7, EDNRB, MAST3, UFD1, VPS52, ARFGAP3, HADHB, COL11A1, SORT1, WDR44, FPGT, WDR26, SNIP1, NRCAM, EPB41L2,
MKLN1, H2BC21, MFAP1, TM4SF20, NXPH4, KCTD20, SPANXB1, CKB, BRAF, USP20, MAGEA8, RRAS, PIERCE1, GULP1, MYLK, IFT20, BABAM2, SYT2, EIF4G3, PLPPR2, FAM50A, HCFC1R1, SMIM29, MAP1LC3B, COL1A1,
CALCOCO1, TSNAXIP1, SEMA6D, ITGAM, MALT1, LZTR1, NFIL3, ZNF528, COL21A1, ARL3, SYP, EDIL3, UVRAG, EPPK1, GALNS, IFT46, RAB31, ISG15, COG2, SNCG, IFT88, NAA11, NECAP2, LIN7B, NSF,
KIF1B, EFNA3, PRAME, CST8, IZUMO4, KDM5B, ARHGEF18, TMPRSS15, RSF1, SENP2, LMTK1, PIP5K1C, SIGIRR, IFI6, ARHGAP4, DFFA, OLR1, RMC1, MUC13, RABL3, SMARCA1, MRTFA, KCTD17, WDR47, SYNDIG1,
HIF1A, WHRN, FRMPD1, TTBK2, NUDT2, TMUB2, IFI30, FNDC4, SYT13, DCTN1, MLF1, SCGB1A1, GLO1, PCYOX1L, EIF4A2, NFS1, GDAP2, PBXIP1, HSPA12A, TSHZ2, POLG2, BBS4, MYO5A, ATP6V1D, GPR137B,
TMEM53, SAMM50, DNM3, CFAP69, MAGEB2, IL11, ZMAT5, PINK1, SLC7A7, TANC2, RAB26, ATF3, EIF3L, CALCOCO2, ULK1, C4BPB, LMCD1, TNRC6B, CARD9, SNAP23, CD3E, PHC1, HEBP1, HOMER2, RASAL2,
UNC5B, RPS6KC1, WASHC5, SLC19A3, AGER, RAB17, HCFC2, FGD6, OR7A5, UBTD1, TMEM184B, SCGB1D1, KDM6B, TK2, PI4KA, MEGF8, CDIPT, PALLD, PIGV, MAPRE3, RUNX1, MED31, OXSR1, PTPRG, DXO,
CNPY4, KIF1A, PPP1R11, ZKSCAN3, LCMT1, PRSS2, SPG11, GBX1, SSBP3, CDADC1, YPEL1, MFN1, NECAB3, CUL7, OTUB2, CDK19, HERC1, MACO1, DLGAP4, STAC, ITM2C, EXTL2, GPR52, DNAH7, HIVEP3,
FAT1, LRRC36, TMEM231, ACSBG2, MAP1B, MAOB, SNAI1, DNAJB4, PSME1, SERPINI1, ZKSCAN1, ZNF768, DOK7, ZNRD2, ALOX5AP, CEMIP, ASCC1, HMG20B, CLIC4, MXD4, PMM1, RRAGB, TTC1, MPPE1, GAL3ST4,
ARID5B, SLC12A2, TMEM59, SEPTIN6, VAMP3, AGAP1, FARP2, GDF9, FGF6, TUBG2, BAG6, LRPAP1, HIP1, CANT1, P4HA2, ZKSCAN5, SPAM1, CRK, ZNF277, SMPD1, OPTN, CHGA, C1QTNF3, NECTIN2, KHDRBS2,
OCA2, GABARAPL1, CCT6B, BACE2, IFT57, STXBP1, TSPAN13, SDF2, PLPP6, FGG, PLA2G6, PACS1, JARID2, CYB5R3, BGN, ARB2A, AGO1, GSTA4, UCP2, TTC3, ASCL3, ATP2B1, HIPK1, PKN1, SPSB1,
CRELD1, DNAJC4, PAAF1, CAP1, NR4A3, PLD3, STK38L, RAB11FIP1, MACIR, CRYZL1, CD101, SPATA2L, GCC2, DNAI1, CUL4B, EFNB2, DHX40, FYB1, CYB5R1, ATXN3, ABCD1, ODAD2, ATP7B, MAF, ENO2,
NGLY1, PTGIR, REEP1, NCK2, CHMP2A, NELFE, TSPY2, SGCE, ZMYM6, NUCB1, MAGEF1, TMCO1, CLUL1, SLC17A7, RTF2, DGCR6L, SPTBN5, SLC35E2B, FAM131A, SUGP1, INKA2, NTS, IFT27, DDX25, PRSS58,
ULBP2, GNB5, MICA, GNG7, INHA, ZC2HC1C, NEK1, CALU, KIAA0513, MARK4, VSIG2, KCNK10, P4HA1, ATP2B4, TGFB2, LOC124900388, SH3BP4, FECH, GRM3, PPME1, PFKFB4, PTPRT, GID4, SRR, CBX4,
JUND, PIGH, CCSER2, HSD3B2, NOCT, GSTM4, STAT3, IFT56, PIGT, PITPNM1, NRDC, TRIM52, MAN1A1, SLC46A3, REG1A, BTN2A2, PSMF1, OSBPL7, PRKACG, SPRING1, ADGRL1, CUTA, CLDN9, EXOC3, APPL2,
TPST2, PAIP2B, SERINC1, ZFP36, SEMA3A, FAM114A2, PLCB1, PCDH12, COPS8, CCNA1, SMYD3, SRCAP, NECTIN3, AGTPBP1, TMPRSS5, TRIM36, H2AC6, WBP1L, KIAA0319, COL5A1, GNA12, CD3D, VPS35, DNAI4, TMEM134,
TTLL3, NBPF3, DENND1C, TNFSF9, RUNX3, PDE1C, CDK2AP2, ADRA2B, NEK11, MARCHF3, PKDREJ, UGT8, ANKMY2, ALAS1, PEG10, CTC1, RAB5C, IL1RAPL1, TCEA2, PNPLA3, C2CD3, SOCS4, FGF9, CBY1, SGSM3,
PCDH17, LMBRD1, EPHX1, THTPA, KIFAP3, ATP6V1A, TM4SF4, PLA2G2D, CSNK2B, GDF11, SERPINE1, NAIP, CHD4, STX2, DLX2, GRN, INSIG2, CCDC186, CSTPP1, PCSK1N, SLC2A6, LMAN1, OSBPL2, CYB5R5, RNF5,
PLXNB3, SLC8B1, ZNF331, KDM5A, HPCAL4, TRAPPC6A, TUFT1, TESK2, HRH2, VWA1, LRRC42, CLNS1A, IFT70A, ARMCX3, ERCC4, SLC1A1, NR4A1, RNF24, GDE1, CD55, RRAGC, SULT4A1, NCOA1, SLC9A1, NISCH,
LRRC32, NGFR, SLC39A7, ELOVL5, SYN3, SLC6A16, MRAS, SPATA7, APLP1, SYT17, CX3CR1, STN1, SYTL2, MMP1, KHDC4, NFE2, NDRG1, DCTN2, AURKC, MKS1, TNFAIP1, RNFT1, FTSJ3, TSGA10, CAMLG,
EVI5, GALT, CTSA, SFTPA2, PHF1, NCF2, MFSD1, NR5A2, PPFIA2, MRPL33, THRB, TEX261, GCC1, FCGR1A, PGM3, RAB3IL1, MMD, ITGAX, FTO, RNF122, LCT, SHARPIN, TOX4, DSTN, BBLN,
TAF1, THEMIS2, TRPS1, KITLG, IDS, FAM8A1, TPMT, HTR3A, ARHGEF3, MSRB1, TTC12, SMIM41, CD180, CHIC2, AMBN, GTF2B, DNAI7, PDE11A, ATOSB, ACTR5, SSX2, SLC8A2, PNRC1, GAGE8, CCN3,
SPAG9, ZNF467, VAV1, KLHL24, MBD1, AIF1, SCRN3, PARK7, SEMA4F, GCNT1, SAGE1, SEC61A2, ADRA2C, KLF12, COPB2, GSDMB, NDRG4, P3H1, SEMA3B, ABHD4, SNTA1, TPPP3, LIG4, OSBPL1A, TAF11,
DGKD, CD2, NPHP4, STX7, CD33, COG5, SERPINA5, POLL, TMEM14A, PPP4C, PCYOX1, TYW2, LSM14B, RTN3, DGAT1, PIGN, DDX27, DYRK1B, TMEM47, ADAM28, IL1RAPL2, TUT1, HUNK, CENPT, HIVEP1,
ZCCHC24, STUM, EIF4EBP2, SPON1, TBX21, LZTFL1, THAP3, KIAA0319L, CRIPT, SETD3, CADM1, CASKIN2, PREPL, LYST, KIDINS220, CYP21A2, SOX4, CYTH4, RNF11, PFKFB2, TTC13, LPCAT3, SLITRK3, PACC1, DMWD,
SNX19, ARMCX5-GPRASP2, ATG4A, MED20, CES1, MAGEA9B, PGAP6, MINAR1, BBS7, MINDY2, TBC1D17, MAPK8IP2, POC1B-GALNT4, WDR41, FAM131B, KCTD11, CLTC, FCHO1, REPS2, STX8, FBXW11, BMP5, CNRIP1, FAM90A1, SLC9A3,
VASH2, PWWP3A, LMX1B, EPB41L5, SNX15, NRBF2, AQP2, DHRS1, FOSB, SKAP2, DZIP3, MIDEAS, CHRNA9, RPGR, ZNF260, SELENBP1, SLC25A1, APLNR, MFGE8, APOB, PPFIA3, PFKFB3, DRC9, ZBTB48, VPS13B,
WWC3, MAPKAPK2, UEVLD, SLC30A9, KYAT1, ARHGAP33, BPGM, LSR, CCDC71, VAMP4, TEX13B, AGGF1, COL5A3, AREL1, ABI2, INPP5A, SUPT3H, OGDHL, RAB8B, DRC3, KIAA0040, PLCG2, MAPRE2, SNAPC2, ADAT1,
DALRD3, MAPK8IP1, TUSC2, PJA2, TRIM45, PANK2, SEC22B, USP8, EMSY, TAGLN, VAMP1, PNPLA4, APOA4, MARCHF6, ARSA, SCAPER, TSC2, GSK3B, TMEM132A, NTM, RARA, ALPG, SSTR3, SV2A, CLDN16,
ARFIP2, AKR1A1, UBL5, ZBTB40, CARMIL1, CLDN18, AADAC, DAB2, CHMP5, DNAJC6, FNBP1L, SH3GL3, PCYT1A, NSD3, ZIC1, PACS2, CCDC92, ZNF780A, IFNA13, ERBB4, LZTS3, SIRT2, VAMP2, UGT2B15, PLEKHB1,
CCDC6, TMEM127, WIPI2, DNALI1, OLFM4, RNFT2, RGN, PRSS21, GABRB2, DMPK, TCIM, COMMD9, LGMN, IL11RA, TRPM4, PSEN1, CYP17A1, TNFRSF11B, CATSPER2, CACNA2D3, FUT8, STXBP5L, ST8SIA4, NEK9, INPP5K

Decreased expression (1000):
PCNA, CCNA2, C1QBP, KRT14, CDC20, KIF14, PLK1, KIF20A, UBE2C, FABP5, CCNB2, ASPM, CDK1, ADI1, TTK, KIF11, MAD2L1, TUBB6, CDC25B, SLC35F2, KIF4A, KEAP1, DCK, POLE2, TOP2A,
PCBD1, NUP85, PFN1, MAPK13, MSRA, HMGB2, AURKA, HJURP, PRC1, FOXM1, ISOC1, CDCA8, HMMR, ZWINT, BIRC5, SUV39H1, RACGAP1, NDC80, MYC, LBR, TCERG1, DERA, NCAPH, FBXO5, DLGAP5,
SPAG7, CKS1B, ATF5, CEP55, CENPA, TMEM109, MYBL2, CCNB1, CCDC86, FANCI, PUS1, DEPDC1, TM9SF3, PBK, RPN1, GDF15, FXN, LMNB1, TP53, TLCD3A, MCM3, HSPA8, EXOSC8, ECT2, STMN1,
CHEK1, CENPE, CDK4, DBF4, TSPAN4, TMPO, PFAS, SPC25, ERCC6L, MKI67, TRIP13, SPDL1, KIF23, KIF15, MRPL12, TROAP, RRM2, GINS1, KIF18A, TPX2, CRCT1, SLC5A6, STAP2, GTSE1, KIF18B,
SMC4, GINS2, NAT10, RFC3, CCT5, MRPL58, NEK2, TK1, DCTD, FEN1, CDCA3, NUSAP1, GAR1, MRPS2, DTL, PTTG1, SPRR1A, MAK16, MRTO4, MCM7, AURKB, VRK1, WDR43, CENPU, CKS2,
DNAJC9, HSPD1, H2AZ1, NEIL3, DEK, SHCBP1, TEX10, HNRNPA2B1, RIOX1, NSMAF, BRCA1, BORA, YKT6, KANK1, HMGB1, TACC3, CDT1, BAZ1A, NCAPG2, NOP16, IVL, MELK, NOL8, HNRNPM, MCM10,
ANP32B, TCOF1, RRS1, MRPL15, METTL1, ESRP2, PUM3, DTYMK, DNAJC5, PMF1-BGLAP, MICALL1, HMGN2, ACOD1, PSMB8, MCM5, CTCF, YJU2, IARS1, RFWD3, PUF60, RPIA, ELAC2, EVPL, POLA2, CLN6,
ACOT2, CENPN, OIP5, CCDC59, MCRS1, PTMA, NUP54, GINS3, NUDT15, FGFBP1, EXO1, TRMT5, CBR3, SNX5, DNAJA3, MCM6, PGM1, PCLAF, CNDP2, CCNF, LPGAT1, VBP1, LSM6, ENOPH1, RAN,
BASP1, MTHFD1, IMP4, RRM1, EIF5, NCAPG, MCM9, PSMG1, PARP2, SPRR1B, FIRRM, PSMB10, PA2G4, CDKN3, MRPS7, SPRR3, SPRY2, DDX56, AIMP1, MRPL9, POLK, GLOD4, SYPL1, CEBPD, FAT2,
FASN, VIM, CASP3, TIPIN, PAM16, HOXA10-HOXA9, PARPBP, PMS1, TIMM13, BLCAP, WDR74, MTPAP, DDX54, IRAK1, SNRPA1, SKA1, DDX39A, TMPRSS11D, HELLS, GPSM2, NT5E, NSD2, SQOR, SYNCRIP, CASP8AP2,
CDCA4, SAP30, POLE3, ANAPC1, AKAP8, AIMP2, NMI, PIMREG, HOXA10, PSRC1, SRMS, STAG2, SPAG5, CDC6, NOL11, DNMT1, HNRNPAB, POLR1G, DPH2, IGFBP7, ABCE1, IL1RN, RXYLT1, GEMIN4, REXO4,
FAM216A, SUCLG2, TSEN2, RCC1, ABT1, DKC1, MZT2B, PLK4, SPPL2A, CTDNEP1, REV3L, CHAF1B, YARS2, LOC128966597, MRPL23, TMX1, TFB2M, CENPM, SRSF2, TRIM22, RCC1L, TFDP1, BANF1, TIMELESS, CDC25A,
CHEK2, ORC6, PES1, EOGT, REV1, RNPS1, HNRNPA3, YEATS4, CYREN, SREK1, CD320, RFC5, MCM4, TRA2B, KRT6A, LSM5, DONSON, PUS7, FOSL1, BRIX1, ASF1B, NME1, RAD51AP1, KRT5, TMPRSS11E,
SNRPA, NXT1, RHCG, CBX5, BDH1, IRX4, SPRR2B, ATIC, DAZAP1, DUS1L, PTPN3, BARD1, GGH, PROSER1, TIMCC, FNBP4, APOBEC3C, CKAP2, ANP32E, PAXIP1, ZNF750, PSMB6, KRT13, LOC102724594, DDX28,
IGFBP6, SINHCAF, PLP2, PSIP1, TDP1, PPRC1, MLH3, POLR3E, QTRT1, SORBS3, NUCKS1, MORC3, SNRPE, PCF11, SLC39A1, HNRNPH3, NNT, MGST2, ASPSCR1, MYBBP1A, RRP7A, EMC6, HLF, VDAC1, WDR12,
SMAGP, MRPS35, GNL3, SMPD4, PHF2, STAT6, ELOVL6, HSPE1, LY6D, SLURP1, MRPL46, LARP7, KPNA2, RYR1, SFRP1, SPINK5, SPTLC1, STIL, FERMT1, UBE2S, PGAM2, H2AX, RCN1, POMK, SNRPF,
LSM7, TEAD4, THUMPD2, G3BP1, KAT5, SNRNP40, PAICS, UCK2, SENP6, RAI1, CCNC, COX6A2, WDR18, TUBGCP3, ZBTB35, IPO7, ZCCHC8, UBA2, LSM3, MLST8, HMGA2, PALB2, NFKB1, ALOX15B, ZCCHC10,
MZT2A, PSMC6, MRPL17, MMADHC, TGM1, DHFR, PPP1R14B, TIMM9, GJB5, ANXA7, WDR82, SRSF3, MRPL3, NOC3L, IFRD2, SEPHS1, ATAD2, NOP14, DUT, NUDT1, LRIG1, MIS18A, PTGES3, DARS1, DRAM1,
TGFBRAP1, MAPKAPK5, SMNDC1, PRPS2, MRPS34, MED28, JADE2, RBM47, GADD45GIP1, NDC1, MRPL35, ST20-MTHFS, MYBPC1, E2F8, UTP20, TYMS, RAB25, MPDU1, CSE1L, XPO1, PTBP1, NEK3, POLR3K, CRYBG1, ELOVL1,
SLC25A13, RBMX, ZC3H4, CENPF, KIFC1, RAPGEFL1, CLUH, CHAF1A, MRPS16, KRT16, BUB1, PSMD14, SET, GALP, SMN2, DSG3, DNA2, HNRNPK, LSM12, TMEM243, PTER, RABEPK, EBNA1BP2, SPARCL1, SNRPG,
NIP7, RANGRF, HAUS7, SMYD5, RAD23B, PPP1R8, SESN1, APIP, NUP37, UCHL5, ALG5, RPL39L, MRPL11, GTPBP6, WDR4, UMPS, CBFB, BUB3, PRDX4, QTRT2, PHKA1, RIN1, TWNK, PDSS1, USP13,
ERAP2, AHSA1, HDGFL3, PAK1IP1, SELENOT, NDUFB2, IPO4, CALML5, WEE1, ANXA1, THOC6, PTPN20, TRMO, THOP1, AK6, AEN, ZFP30, PRMT3, NUP58, EIF4E, LYPLA1, MAPKAPK3, COCH, EIF6, INTS14,
TXNDC5, ITGAE, MT1G, PSMG2, ARHGAP11A, EZH2, KRT15, SSNA1, CUTC, KLK12, EXOSC4, HEATR1, SF3B3, S100A2, CLCC1, AUNIP, UBXN8, RAB33B, CCL19, CAVIN2, NFIB, SERPINB13, TFCP2L1, RMI1, MSN,
CNTRL, CYCS, LHX2, MYH2, CNOT9, PDCD5, SRSF7, NOLC1, LSM2, CUL4A, FAIM, PDIA4, TFAM, KLK13, U2SURP, BMAL2, MAPKAP1, TRMT11, COA3, NFKBIA, NOP56, NUP43, SMC5, BOP1, ZNF551,
AGPAT5, S100A7, SETD6, DNAJC2, KRT6B, RIOX2, PHF11, RAB11FIP2, POLR2D, CAPN15, HMGB3, HOXA5, KIF22, PSMD7, GALNT12, NUP107, LAD1, NMU, EXOSC5, PDS5A, HRAS, SNUPN, HNRNPD, CCT6A, NDUFAF4,
TATDN2, NIBAN1, SLBP, MT1H, ARHGEF5, NETO2, MYH6, CAPZA1, RAB38, ARMC6, THOC7, ARL6IP1, LDHB, NCAPD2, TRMT13, AKAP1, SUPT16H, SEH1L, CENPX, PKP3, KCTD9, PSMC3, ELP5, ATP13A3, POLD1,
VRK2, TSR1, NAA15, TEX30, PRPF19, RBM39, SLC16A1, EIF3B, NUP205, SLC35B1, NOAZFP, NIT2, ARHGDIB, TNNT3, NLE1, MINDY1, MAGOHB, MRPS18B, ADGRA3, CCDC91, HOMER3, ZNF593, AGMAT, SACM1L, RBM22,
TIMM23, HNRNPF, CELF2, TMED3, TBK1, GEMIN2, PLOD3, SNRPB, PDCL3, KANSL2, NEMP1, TRIP6, PRPF38B, TMEM11, LSM8, DSN1, AK8, ZBTB24, RNPEP, WDHD1, PAQR4, NAA16, PTPN13, EFHD2, SHMT2,
ZWILCH, PRKDC, HMGA1, DDX18, NUBP2, ACOT9, MRPL19, MCUB, MDN1, PPIF, SLC25A2, KLK5, ZNF282, PTK6, THAP4, POLR1A, LY6E, PSMD8, GALE, SCRN1, ENTR1, ARFGAP2, RRP9, NPM3, TASOR2,
CENPC, CCNJ, CCT2, WDR77, PLAGL1, CRNN, EWSR1, MEPCE, TRAF1, SSB, IFNGR2, AQP3, FUT3, ASCC3, MT2A, EPHA2, GFUS, RAD54B, MT1E, IL36G, BRMS1L, NUP62, TRIM28, PDGFRL, UGP2,
PRMT1, NTHL1, SLC3A2, POLA1, PSMA3, CTPS2, APOBEC3A_B, PPP2R2A, ATAD2B, SRSF4, MTERF3, MSL2, RABGGTA, SIAH2, IGLL1, WSB2, ERAL1, UPP1, HOPX, RGS20, GSTO1, METTL8, FXYD3, CHTOP, TNNI2,
FKBP11, NOL9, LANCL2, WTAP, ELOF1, EIF4G1, CPSF6, NELFB, MYL2, FBL, MACROD1, CAND1, PTPRZ1, CDC25C, GALNT15, DNM1L, EPHX3, SLC39A4, PGAM4, HNRNPDL, MRPL4, RAB27A, ESPL1, FANCG, PPP3CC,
CUL1, FJX1, MRPL24, RRP15, PSMD11, MBNL1, BNC1, TMSB4X, TOR3A, TMED5, SPCS3, SLC25A32, DCLRE1C, SUMF2, TARBP2, RBX1, HSP90AB1, ADPGK, PLSCR1, HEATR3, SP3, CSRP3, AVEN, TBXT, SPARC,
UBE2G1, ARTN, LOC128966622, CMPK1, DSC3, TBL1XR1, EIF4A1, LGALS7B, HSPH1, NUP42, CNBP, DDX23, PHOSPHO2-KLHL23, ERH, TXLNA, PLTP, C2CD5, OVOL2, CLCA2, TSKU, MLLT11, VAV3, PRR11, TMA16, PSMD5,
RBL1, UXT, RPP38, CTSL, RSL1D1, IL1A, FUS, CASC3, DNPH1, AMMECR1, XRCC3, DDB2, RBM14-RBM4, PSMA1, UTP18, ECHDC1, TPD52L2, ZMYND11, CCT3, ADH5, DUOX1, ERI2, EFS, UGGT1, TMEM43,
GABPB1, SPHK1, UBQLN2, NME4, TJP2, PKP1, ANAPC10, NT5C, MTX2, ZNF107, HINT1, MDFI, SLF2, IL22RA1, DCLRE1A, CA12, ARPC5L, RRP1B, TTC27, CCND2, INAVA, CTPS1, LRRC41, ALDH1A3, LAMTOR3,
SRSF1, GSDME, MPZL2, RFC4, MGA, CNOT7, MRPL16, SSBP1, ALDH3A1, FBXO17, GMNN, TACC2, MTDH, MRM3, TUBGCP4, EPCAM, SRP9, PRRG4, REEP4, RUVBL1, ZNF207, TIMM10, GDF2, CHD9, PSMA4,
NIF3L1, PRPF40A, CDK6, FSTL1, POGK, NFKBIB, ITGB3BP, TIMM44, ZNHIT3, CASQ2, MT1F, PDF, NSMCE4A, HNRNPU, STEAP3, FASTKD2, ESRP1, ANKRD10, ARAF, RBM26, LAMA2, HERC6, TMEM267, SLC25A15, MYL11,
GART, PROCR, FASTKD4, CACYBP, ATP2A1, HSPA5, TAOK3, ENOSF1, MRPL34, PDS5B, SPOUT1, LUC7L2, ST14, MED22, MREG, GMPPB, HMGN1, KLK10, USP1, SFXN1, REPIN1, CBX3, PARP4, PPP1CB, EXOSC9,
CIAPIN1, CKAP5, GSTT1, DSCC1, SNRPB2, COIL, DDX10, ERO1A, PRKX, COMMD4, TOMM22, PPIH, LOC102724023, MYH7, VWF, NAE1, RPP30, TNPO1, HNRNPA1, SLC15A3, DDIT4, COQ2, TTLL12, IFI16, HPS6
